# BRD-K69181860_arg-csc-91_SKLU1_6.0_h_10.0_um

Organism: Homo sapiens
Source: Harmonizome dataset LINCS L1000 CMAP Signatures of Differentially Expressed Genes for Small Molecules
Set type: small molecule perturbation
Association: gene-small molecule associations by differential expression of gene following small molecule perturbation
Measurement: gene expression by L1000 assay

Increased expression (96):
- 1060P11.3
- ADGRL2 (adhesion G protein-coupled receptor L2)
- ALB (albumin)
- AQP1 (aquaporin 1 (Colton blood group))
- ATP11B (ATPase phospholipid transporting 11B (putative))
- BACE2 (beta-secretase 2)
- BCHE (butyrylcholinesterase)
- CA12 (carbonic anhydrase 12)
- CADM1 (cell adhesion molecule 1)
- CALML3 (calmodulin like 3)
- CCND2 (cyclin D2)
- CD200 (CD200 molecule)
- CD24 (CD24 molecule)
- CD9 (CD9 molecule)
- CD93 (CD93 molecule)
- CDH1 (cadherin 1)
- CELSR2 (cadherin EGF LAG seven-pass G-type receptor 2)
- CES1 (carboxylesterase 1)
- CHI3L1 (chitinase 3 like 1)
- CLCA2 (chloride channel accessory 2)
- COBLL1 (cordon-bleu WH2 repeat protein like 1)
- COL4A5 (collagen type IV alpha 5 chain)
- CRABP2 (cellular retinoic acid binding protein 2)
- CSRP2 (cysteine and glycine rich protein 2)
- CTSV (cathepsin V)
- DSC3 (desmocollin 3)
- DSG3 (desmoglein 3)
- ELN (elastin)
- EPAS1 (endothelial PAS domain protein 1)
- ESR1 (estrogen receptor 1)
- ESRP1 (epithelial splicing regulatory protein 1)
- FGFBP1 (fibroblast growth factor binding protein 1)
- FHL1 (four and a half LIM domains 1)
- FRMD4B (FERM domain containing 4B)
- FRZB (frizzled related protein)
- GABRP (gamma-aminobutyric acid type A receptor subunit pi)
- GRAMD1C (GRAM domain containing 1C)
- HBB (hemoglobin subunit beta)
- HEBP1 (heme binding protein 1)
- HPGD (15-hydroxyprostaglandin dehydrogenase)
- IDH2 (isocitrate dehydrogenase (NADP(+)) 2)
- IGL (immunoglobulin lambda locus)
- IGSF3 (immunoglobulin superfamily member 3)
- IL1RN (interleukin 1 receptor antagonist)
- ISOC1 (isochorismatase domain containing 1)
- KLK10 (kallikrein related peptidase 10)
- KLK5 (kallikrein related peptidase 5)
- KLK8 (kallikrein related peptidase 8)
- KRT14 (keratin 14)
- KRT16 (keratin 16)
- KRT5 (keratin 5)
- KRT6A (keratin 6A)
- KRT6B (keratin 6B)
- KYNU (kynureninase)
- LAMP3 (lysosome associated membrane protein 3)
- LBH (LBH regulator of Wnt signaling pathway)
- LDOC1 (LDOC1 regulator of NFKB signaling)
- LY6D (lymphocyte antigen 6 family member D)
- LYPD3 (LY6/PLAUR domain containing 3)
- MN1 (MN1 proto-oncogene, transcriptional regulator)
- MPZL2 (myelin protein zero like 2)
- MX1 (MX dynamin like GTPase 1)
- NPEPL1 (aminopeptidase like 1)
- NR1H2 (nuclear receptor subfamily 1 group H member 2)
- NSG1 (neuronal vesicle trafficking associated 1)
- OBSL1 (obscurin like cytoskeletal adaptor 1)
- PERP (p53 apoptosis effector related to PMP22)
- PLCB1 (phospholipase C beta 1)
- PPP1R3C (protein phosphatase 1 regulatory subunit 3C)
- PROM1 (prominin 1)
- PTGS1 (prostaglandin-endoperoxide synthase 1)
- PTP4A3 (protein tyrosine phosphatase 4A3)
- PTPRK (protein tyrosine phosphatase receptor type K)
- RBP1 (retinol binding protein 1)
- S100A14 (S100 calcium binding protein A14)
- S100A7 (S100 calcium binding protein A7)
- SDC4 (syndecan 4)
- SELENBP1 (selenium binding protein 1)
- SERPINB13 (serpin family B member 13)
- SERPINB3 (serpin family B member 3)
- SFRP1 (secreted frizzled related protein 1)
- SLPI (secretory leukocyte peptidase inhibitor)
- SPRR1B (small proline rich protein 1B)
- TACSTD2 (tumor associated calcium signal transducer 2)
- TFAP2A (transcription factor AP-2 alpha)
- TM4SF1 (transmembrane 4 L six family member 1)
- TMPRSS3 (transmembrane serine protease 3)
- TNFSF10 (TNF superfamily member 10)
- TNNT1 (troponin T1, slow skeletal type)
- TNS1 (tensin 1)
- TPBG (trophoblast glycoprotein)
- TRIM2 (tripartite motif containing 2)
- TRIM29 (tripartite motif containing 29)
- TRPS1 (transcriptional repressor GATA binding 1)
- VTCN1 (V-set domain containing T cell activation inhibitor 1)
- ZBED2 (zinc finger BED-type containing 2)

Decreased expression (68):
ACOT9 AKAP12 PDK4 SLC4A4 PLAT GOLM1 FOLR1 CCDC86 PRKACB SAC3D1 S100P CYP1B1 ZFAND5 CD99 AP1S2 EIF1AX TWIST1 SEPTIN11 EIF5 KDELR3 YWHAE RARRES1 SRSF7 KRT20 GPD1L
CDK2AP2 HMGCS1 RAB5C KLF4 GNA11 TFF3 LMO4 FABP5 CXCL5 TLR4 POLG2 RSRP1 BASP1 ADI1 MAF SLC26A2 MED1 CLCA1 FKBP11 TIMP4 TM9SF3 C6orf62 HOXC6 AMD1 LAMC1
SOD2 PDGFD CXCL8 SFPQ SPINK1 SF1 PTP4A2 FBN1 ZBTB38 PNMA1 GALNT7 MAFB PIN1 IRS2 NAV3 TFF1 MARCKS NRIP1
